Organism: Homo sapiens
Source: Enrichr library RNAseq Automatic GEO Signatures Human
Set type: genes differentially expressed between conditions of a GEO RNA-seq study

Up-regulated or higher (250):
ABCA12, ABCC5, ABHD4, ACAA2, ACAD11, ACSL3, ADGRG6, ADIPOR2, AHNAK, ALAD, ALDH1A3, ANKRD50, ANXA3, APOBEC3B, ARHGEF37, ARHGEF38, ARID5B, ATOH8, ATP1B1, ATP9A, ATXN1, BAHCC1, BASP1, BCAS3, BCL2L1,
BIK, BLNK, BMF, BTG2, C1orf115, CAVIN1, CCN3, CCNG2, CD24, CDH3, CDK6, CDKN2B, CDYL2, CERK, CGN, CH17-472G23.2, CHST15, CIRBP, CLDN1, CLDN9, CLEC3A, CLMN, CMAHP, CNNM2, CRACDL,
CREB3L1, CREB3L2, CRYBG1, CSRNP1, CTD-3214H19.4, CTDSP2, CX3CL1, CYP1A1, DCPH1, DDB2, DHCR24, DMRTA1, DNAJC22, DRAM1, DYRK1B, EDARADD, EFNA1, EFNB2, EFR3B, EGLN3, ENC1, EPAS1, EPB41L5, EPHA4, ERBB2,
ERBB3, ESR1, FAM107B, FAM171B, FNBP1, FOXI1, FOXP1, GALNT10, GAREM1, GATA3, GPRC5A, GRB14, GRB7, GRHL3, GTF2IRD1, HBP1, HCAR1, HDAC5, HEXIM1, HJURP, HMCN1, HOXC13, HPS3, ID2, IDH1,
IGSF3, IKZF2, IL1R1, INPP5J, ITPRIPL2, KAT2B, KCNJ3, KCNJ8, KDM4A, KHNYN, KIAA0513, KIAA1217, KIFC3, KITLG, KLHL5, KRT80, KYNU, LAMB1, LGALS8, LIMA1, LIMCH1, LITAF, LMO7, LRATD1, LRATD2,
LYN, LYPD3, MAML2, MCCC1, MEF2D, MISP, MPZL2, MUC3A, MYCL, MYO1B, NCOA3, NEDD4L, NEDD9, NFIX, NFRKB, NHSL3, NR3C1, NRP1, NTN4, NUAK1, NUDT4, NXPH1, NYNRIN, PALM3, PARP8,
PBXIP1, PDE4DIP, PDE9A, PDK4, PGM5, PHLDB2, PIK3C2B, PIK3IP1, PIK3R3, PLEKHF2, PLK2, PMP22, PPFIBP2, PPL, PPP1R3C, PPP3CA, PSCA, PSD3, PSD4, PTPN13, PTPN21, PTPRJ, PWWP3B, RAB27B, RAB3D,
RARG, RBMS1, REL, RFX5, RNF144B, RNF43, RP11-705C15.2, S1PR3, SACK1B, SALL4, SEMA3E, SERPINB1, SGMS2, SH2D4A, SH3BP4, SHISA2, SIDT1, SLC12A2, SLC25A30, SLC44A2, SLC9A1, SLITRK6, SMAD3, SMAD6, SMIM14,
SOCS2, SORL1, SPTB, SPTSSB, SRGAP2, SSBP2, ST3GAL1, STON1, SULF1, SUOX, SYDE2, SYNPO, SYTL2, TACC1, TANC2, TBC1D8, TCAF1, TGFB2, TGFB3, TJP2, TLE1, TM4SF1, TMC5, TMEM150C, TMEM45B,
TNFAIP2, TNFRSF11B, TNS3, TP53INP1, TRAFD1, TRAM2, TRERF1, TRIM45, TSC22D1, TSC22D3, TSPYL2, TUFT1, TXNRD1, UBA5, UBE2QL1, UGT1A6, VAV3, VTCN1, WNT6, YPEL3, ZDHHC7, ZMYND8, ZNF217, ZNF467, ZNF704

Down-regulated or lower (250):
A4GALT, ABAT, ABHD2, AC240274.1, ADAMTSL5, ADCY9, AKAP1, AMD1, AMZ1, ANXA9, AP1B1, AREG, ARHGAP26, ASB13, ATP11A, B4GALNT3, B4GALT1, BCL11B, BHLHE40, BRI3BP, C1orf226, C1QTNF6, C5AR2, C6orf141, CA12,
CBFA2T3, CCDC86, CCDC88C, CCM2L, CCND1, CD44, CDCA7, CELSR2, CHST8, CLMB, CTPS1, CXCL12, CXXC5, CYP1B1, CYP26B1, CYP4F11, DAPK2, DDX10, DDX21, DEGS2, DEPTOR, DHRS2, DHX33, DKC1, DPH2,
DPYSL4, ECE2, EEIG1, EGR3, EPB41L1, FARP1, FHL2, FKBP4, FLNB, FMN1, FOS, GAB2, GADD45B, GALNT16, GART, GEMIN4, GEMIN5, GFOD1, GPR68, GREB1, GSE1, GSG1L, HIF1A, HIVEP3, HK2,
HPDL, HR, HSPB8, IFITM10, IGFBP4, IL17RB, INPP5F, INSYN1, IRS2, JARID2, KAZN, KCNF1, KCNK15, KCNK5, KCNK6, KDM4B, KLF4, KLK10, KRT15, KRT19, KRT8, LMX1B, LONRF2, LOXL4, LRIG1,
LRP8, LRRN2, MANEAL, MAP6D1, MAPT, MAT2A, MCF2L, MED13L, MICAL2, MLPH, MORC4, MRTO4, MTHFD1L, MYB, MYBBP1A, MYC, NAV2, NBPF1, NCS1, NEIL2, NHERF1, NKAIN1, NOL6, NOLC1, NOP16,
NOP2, NOS1AP, NPY1R, NR5A2, NRIP1, NTN1, NXPH3, OGFOD1, OLFM1, OPN3, OVOL2, P2RY2, P4HA2, PDCD11, PDLIM3, PDZK1, PFKFB3, PGLYRP2, PGR, PIM1, PKIB, PLEKHH1, PLIN4, PLIN5, PNP,
PODXL, POLR1A, POLR1G, PPIF, PPP2R2C, PPRC1, PRKAG2, PRSS23, PTGES, QSOX2, RAB31, RAPGEFL1, RARA, RASSF2, RBM24, REEP1, RET, RHOBTB1, RIMS4, RNF223, RPS6KA2, RRP12, RRP9, RRS1, RUNX1,
SDK2, SEMA3B, SGK3, SH3BP5, SIAH2, SIGMAR1, SIN3B, SLC16A1, SLC1A4, SLC22A5, SLC25A19, SLC25A24, SLC25A25, SLC26A2, SLC27A4, SLC29A1, SLC2A1, SLC3A2, SLC7A1, SLC7A2, SLC7A5, SMOX, SMPD3, SMTNL2, SPATS2L,
SPNS2, SRSF7, ST8SIA6, STC2, SUSD3, SVIL, SYBU, SYNDIG1, SYNE3, SYT12, SYTL4, SYTL5, TASOR2, TBKBP1, TFAP4, TFF1, TFRC, TGIF2, TGM2, THBS1, TIAM1, TIPARP, TMEM120B, TMEM164, TMEM229B,
TMEM64, TMPRSS3, TPD52L1, TPM1, TRIM14, TSKU, TUBB2B, TWNK, UCK2, UHRF1, UNC119, UNG, URB1, URB2, USP31, VEGFA, VWF, WDR12, WDR3, WWC1, XBP1, XPO5, ZFYVE21, ZNF185, ZNF703

Gene list: Non-Linear Relationship Accessibility Estradiol-Regulated GSE144580 1
Study: GSE144580
